DPM3
Homo sapiens, Harmonizome dataset LINCS L1000 CMAP CRISPR Knockout Consensus Signatures

dolichyl-phosphate mannosyltransferase polypeptide 3. Dolichol-phosphate mannose (Dol-P-Man) serves as a donor of mannosyl residues on the lumenal side of the endoplasmic reticulum (ER). Lack of Dol-P-Man results in defective surface expression of GPI-anchored proteins. Dol-P-Man is synthesized from GDP-mannose and dolichol-phosphate on the cytosolic side of the ER by the enzyme dolichyl-phosphate mannosyltransferase. The protein encoded by this gene is a subunit of dolichyl-phosphate mannosyltransferase and acts as a stabilizer subunit of the dolichyl-phosphate mannosyltransferase complex. [provided by RefSeq, Jul 2008] (NCBI Entrez Gene Database, 54344)

Link: https://ncbi.nlm.nih.gov/gene/54344
Set type: gene perturbation
Association: gene-gene associations by differential expression of gene A following perturbation of gene B
Measurement: gene expression by L1000 assay

Increased expression (249):
DNAJA3, NMU, EIF1AY, GJA1, KDM5D, POLR2L, TMSB15A, RNF167, LOXL1, S100A9, CD40, CA2, CXCL9, ADO, TM7SF2, DHCR24, RAPSN, DEGS1, GPX1, TGFB1, S100A8, EPHX1, AMH, NPY1R, RAB38,
VCAM1, NVL, RPS5, TFPI2, FASN, PRKAR2B, NPY, CRISP3, PPL, CST6, WASF1, FGFR1, LSM5, COL6A2, AKR7A2, IDO1, SST, TPSAB1, CITED2, ALOX5, SPON2, RNASE1, CLGN, GNG10, ACP3,
TMEM45A, MSMO1, LDOC1, TSPAN4, NXN, CD36, IPO13, CALML3, S100A2, LRFN4, PLAAT3, ARHGAP29, PPP1R1A, TCEAL9, CHAC1, QPCT, SLCO4A1, AMIGO2, MRPL12, PTGER3, KCNS3, FADS1, CYB5A, DHCR7, BCAT2,
LST1, TRMT112, SKIC2, IMPA2, INTS1, CLEC10A, DEAF1, MICAL2, TBC1D16, CNPY3, ARNT2, GPC1, NBL1, CCL19, ARPP19, CXCL11, SDC1, TSPAN12, SH3BGRL, RNF5, DDX3Y, TXNDC9, SLURP1, KIAA0930, PRSS8,
BPHL, MEA1, GNAI1, CILP, DVL1, AP2S1, CCL8, CBS, COL1A2, NRGN, STXBP2, SLC37A4, PDGFC, H1-10, BTBD2, KLK7, SRD5A1, DGKZ, PLCXD1, FST, CTSV, PTK2B, KIF18B, COL3A1, PRC1,
FTH1, AKR1B1, PLA2G12A, PPP1R3C, FARP1, EREG, MAD2L1, NDUFA3, ELANE, ALDH2, SLC25A11, SEPTIN10, TUBA4A, MEIS2, NUSAP1, FXYD2, CLEC2B, CLC, AKR7A3, PLBD1, FGG, SERPINI1, HTRA1, MPC2, CRCT1,
COL18A1, PLD3, WTAP, CDC42BPB, TIMP1, MGAT4B, RRAGA, TNFRSF14, SNCA, MNDA, CRYM, ZNF512B, KCNN2, COL6A1, DSC1, PKM, CCNB2, SCAND1, DEFB1, UQCR11, FSTL1, UROD, HLA-DQB2, WT1, DNM1,
FRZB, CELSR1, ANPEP, PECR, MED16, HBD, EHMT2, VEGFB, ABCC4, ECT2, AMDHD2, TIMM8B, SLC7A8, ANXA4, DAPK1, GPX4, FKBP1B, FGFR3, SELENOP, HPN, BCL2L1, POLR2E, SLC6A8, AHNAK2, CLEC3B,
TBC1D9, RBM47, ARG1, TSPYL5, PMEL, SLCO4C1, ERBB3, HOXB2, RHOD, APMAP, ABHD17A, TSPAN15, ZNRD2, KRT16, SCD, PLA1A, HMGB3, CDC20, DSG1, HCRT, HCFC1R1, KRT6A, DENND4B, IFNAR1, ATG4B,
GTSE1, PNPLA2, PEX10, PITX1, RPS6KB2, ITGAE, COMP, NDN, TK1, CNIH4, RPS4Y1, RTN3, RACGAP1, PPP3CA, DPM3, LUM, POLR2I, CFD, LGALS2, SPAG16, HMGN3, NUMA1, TNNT1, IGFBP1

Decreased expression (249):
CXCL8, MAGEA3, NRCAM, CCN2, IKBKE, AKAP12, XIC, HSPB1, NEDD9, CXCL2, TENT5A, MAGEA12, AGR2, CCNA2, ATF3, KLF9, IFI27, LRRN3, SLC12A2, PCSK1, ABCG2, TNFAIP3, MVP, SCD5, GLIPR1,
GBP2, SORL1, PLCB1, CXCL5, ISG20, FGF1, NFATC3, GRIA2, TFF1, RHOBTB3, RCAN1, BMP7, TXNIP, CEMIP, CALB1, ZMAT3, ASCL1, SNAP25, DMD, TGFBR2, DLST, ERAP2, BAMBI, CNR1, FAIM,
FEZ1, LCP1, OPHN1, SCRG1, CARMIL1, CRYAB, XPO7, SSX1, MMP12, KCNJ16, S100B, FABP7, TAC1, ACTA2, LPXN, DCHS1, EPCAM, COL9A3, MAGEA1, HMOX1, TRIM22, PALLD, P2RX5, TCN1, GPA33,
CHGB, NTRK2, SMC1A, ITM2C, S100P, GPM6B, GALNT12, ABAT, SPTBN1, BAALC, HSPD1, CCL20, HOMER1, IL17RB, ASS1, PRKCH, PTPN2, MAB21L2, KLF6, CDKN1A, ABLIM1, HSP90AA1, CLU, ADAM12, PCDH9,
F3, IRS2, MYOF, SERPINA3, MAP1LC3B, GAP43, ITGA6, CNOT4, FCGBP, HEPH, ABHD4, MBNL2, PROM1, HSPB8, SRPX2, PTPRN2, ELF1, MGP, PLA2G2A, VWA8, MTUS1, TCIM, HERPUD1, ROBO1, SLC7A6,
PODXL, LMCD1, KRT20, RMND1, GALNT7, DUSP4, ATP10B, LY75, SRPX, SELL, ST3GAL5, JAM3, PLCB4, ZFP36L2, COBL, NES, NPM1, CHD1, TRAF3IP2, ADGRE1, COX4I1, DNAJC7, GABRP, LRP4, CDH17,
TFF3, IFI16, ALDH1A1, MAP4K4, EDN1, EDN3, POSTN, TUBB2B, PIK3IP1, CTSB, LAMA3, HMBOX1, SP100, EIF2S3, ARHGEF3, ATP1B3, IL6ST, SFTPB, GSTK1, C1S, IL6, HBEGF, GNA13, MGLL, USP18,
CH25H, BAG3, CES1, ARPC1B, CEACAM5, CMAHP, SERPINA5, EEIG1, RBM34, FABP1, JUNB, ISG15, IFI30, MID1, PRKCA, IGSF1, UQCRC2, TRAF1, PDE8B, CTSS, ANGPT1, TCTN2, CLDN8, MBD2, CHST11,
TSPAN1, SCAMP1, RBMS1, KLF4, B4GALT6, MYO1B, IGF2BP3, HOXB7, NBR1, IL2RG, ACKR3, FYB1, KDM3A, STK10, PTGER4, TARBP1, ELOVL2, GPX2, SFRP4, MCL1, PMP2, IFIT3, HSP90B1, SAMD4A, ITK,
PNISR, HOXC6, SP110, GNAQ, C3orf52, RHOC, PDE4B, TBC1D1, IL32, SRSF5, IFI44L, ZIC1, KLHDC8A, ANXA6, PCSK5, SOX10, BTG1, MPPED2, TRH, IGF2BP2, CDR2, LTBP2, WEE1, PTHLH
